BRD-A19500257_geldanamycin_MCF10A_24_h_1.11_um
Homo sapiens, Harmonizome dataset LINCS L1000 CMAP Signatures of Differentially Expressed Genes for Small Molecules

Set type: small molecule perturbation
Association: gene-small molecule associations by differential expression of gene following small molecule perturbation
Measurement: gene expression by L1000 assay

Increased expression (248):
1060P11.3, A2M, ABHD4, ACKR3, ACSF2, ADCY9, ADIRF, AGR2, ALDH5A1, ANGPTL2, APOD, APOL1, AQP1, ATP6AP1, ATP9A, ATRX, BCAM, BNIP3L, BPTF, C1orf54, C1QB, C1S, CA12, CALCOCO1, CARMIL1,
CBLB, CCN5, CCNG2, CCPG1, CD55, CDK19, CEBPA, CELF2, CFB, CFD, CFH, CGA, CHST12, CLEC3B, CLU, COL1A2, COL21A1, COL2A1, COL4A5, CPA3, CPE, CRYAB, CTSK, CXCL14, CYFIP2,
DAB2, DAG1, DCN, DDR1, DDR2, DHRS3, DKK3, DNAJB2, DRAM1, DSP, DST, EFEMP1, EFEMP2, EFNA1, EPAS1, ERBB2, ERBB4, FABP4, FADS2, FAM13A, FAXDC2, FBLN1, FBLN2, FCGRT, FEZ1,
FLT1, FOXO4, FTH1, FXR1, GABARAPL1, GATA3, GBP2, GDF15, GJA1, GLUL, GOLGB1, GPC3, GPER1, GPM6B, GPNMB, GPRC5B, GPX3, GSN, GUSBP3, H1-2, HBP1, HEY1, HILPDA, HLA-DQA1, HLA-E,
HOXA5, HPGD, HSP90B1, HSPA2, HSPB8, ID4, IFITM1, IGF1R, IGFBP3, IGFBP5, INSR, IRF9, ITFG1, ITM2A, JAM3, JUP, KCNJ2, KDM3A, KIF2C, KIZ, KLHL24, KRT19, LAMB2, LGALS3BP, LITAF,
LOC100272216, LRRC1, LTBP1, LXN, MAGED2, MARCHF6, MATN2, MECOM, MFAP5, MINDY1, MXRA5, NAV2, NDRG1, NISCH, NOTCH3, NPIPB3, NR3C1, NRCAM, NUCB2, NUPR1, OPTN, ORAI3, OSBPL9, OXTR, P4HTM,
PAM, PBX1, PBXIP1, PDCD4, PDGFD, PDIA3, PDLIM1, PEG10, PERP, PGGHG, PIK3C2B, PIK3IP1, PIK3R3, PLBD1, PLCB1, PLD3, PLPP3, PLXNB2, PNRC1, PPL, PRSS23, PTN, QPCT, QPRT, RAB5B,
RALGDS, RARRES1, RASGRP1, RCN1, RETREG1, RGS5, RNASET2, ROBO1, RPL31, RPS27L, RUNX1T1, S100A4, S100P, SAT1, SCUBE2, SDC2, SELENOP, SEMA3B, SEMA3C, SEMA5A, SERPINF1, SH3BGRL, SLC16A4, SLC2A1, SLC2A3,
SLC5A3, SLC7A7, SLCO2A1, SMAD3, SOD2, SPARCL1, SPATA20, SPINT1, ST6GALNAC2, STC1, SULF1, SULT1A1, SULT1C2, SYNE2, SYNM, SYNPO, SYT17, TENT5A, TFAP2A, TFPI, TIMP3, TLE2, TMEM45A, TPBG, TRAK1,
TRIM29, TRPS1, TSC22D3, TSKU, TTC39A, TXNIP, UCP2, ULK1, UPK1B, USP9X, VAV3, VWA5A, VWF, WDR45, WDTC1, WIF1, WIPI1, WNK1, XIST, YPEL5, ZNF292, ZNF91, ZSCAN18

Decreased expression (173):
POP5, EZH2, ABCF2, SRSF6, UBE2S, GINS2, C1QBP, SACS, NET1, VRK1, CD24, TK1, NPM3, DBF4, SLPI, UAP1, NOP56, CKS2, ITGA6, DDX21, CDC20, PLK1, EMP1, TMEM158, S100A2,
DKK1, SERPINE2, FAM216A, CSE1L, CCN1, NOP16, THBS1, SLIRP, TFDP1, TACC3, GAL, ODC1, WDR43, PFKP, ALDH1A3, TUBA4A, PCNA, GALNT3, DUSP4, BOP1, MYBL2, SIGMAR1, NME1, HBEGF, TMEM38B,
WSB2, CALD1, MRPS16, TIMM13, SERPINB2, PPIF, IER3, UPP1, EGR1, BDH1, G3BP1, VSNL1, GINS1, POLR1G, PAICS, PRPS1, POLR3G, SRSF7, PRSS2, AK4, TRIP13, CEACAM1, TM4SF1, PUS7, CYP1B1,
STEAP1, GLIPR1, AMD1, GART, CDC25A, FGFBP1, RXYLT1, TNC, RFC2, SNAI2, SMTN, SRM, PRSS3, MELK, RMI1, EIF4EBP1, PSPH, RANBP1, PLAC8, TIMM8B, MYC, ID1, MCM6, TSPAN8, CXCL1,
SUV39H1, LTF, CCNA2, MCM10, RRM2, F3, FOSL1, CDCA4, CCNF, APOBEC3B, MALL, PHLDA2, CCND1, SEH1L, ENO1, ABCE1, FEN1, CSTA, ZBTB18, TFF3, NRG1, TIPIN, TXN, MAK16, SLCO1B3,
SERPINE1, KIF14, PFAS, RRS1, CXCL8, DUSP7, CDK4, NRGN, EREG, POLE2, MCL1, HMGA2, PSMG1, MCM5, PRKCA, PHLDA1, PPAT, NAV3, GRPEL1, SDC1, BAZ1A, ID2, HNRNPAB, LBR, ATP5MC1,
FABP5, NXT1, PNP, DKC1, CTPS1, ADRB2, CDC6, NOLC1, MCM4, ANPEP, CEP55, KIF20A, DTL, DUSP6, COTL1, JPT1, MMP7, PDSS1, MPHOSPH6, LRRC59, DPH2, EIF5A, ANXA3
